Organism: Homo sapiens
Source: Harmonizome dataset CMAP Signatures of Differentially Expressed Genes for Small Molecules
Set type: small molecule perturbation
Association: gene-small molecule associations by differential expression of gene following small molecule perturbation
Measurement: gene expression by microarray

Increased expression (99):
MET GSK3A DUSP1 ST3GAL4 PGAP1 XIAP ATP2A3 EPM2A ACOX1 WHRN TRD FXYD2 FCMR ATP6V1G2 FOXO1 CATSPERZ PLEKHG3 PDE4DIP ZKSCAN8 THAP10 GP2 GTF2A1 PCSK6 ADISSP HTR7
ALDOB HBE1 RYR2 SIGLEC9 HYI LILRB3 SLC16A3 KIR2DL5A ALG12 MBTD1 PBX2 NEBL ERAP1 TRIM25 CASP2 KIR2DL1 GALNT3 CRTC1 IKZF1 IRF2BP1 RELN LEFTY2 TNKS SLC25A10 TRGV5
SLC17A2 NUDT7 TGFBR2 SMAD3 CCDC85B OR2B6 SULT2B1 SP1 EWSR1 GUK1 RNF39 PKNOX1 LINC01558 SYNDIG1 SLC12A4 GNAQ FGFBP1 SGCE CA1 PAX5 IFT122 CDC14B AURKA RUNX1 RHOBTB3
MCL1 SS18 TCP11L1 CEP41 CCL22 RAB13 TPMT PDLIM7 MBNL3 TFG GAB1 YTHDC2 N4BP2L2-IT2 RAB40A METTL16 SAYSD1 ING2 TRMT1 NCLN FGFR1 ZC3H13 ZNF675 SALL2 SRSF7

Decreased expression (97):
- AGO4 (argonaute RISC component 4)
- ANXA2P2 (annexin A2 pseudogene 2)
- APOBEC3C (apolipoprotein B mRNA editing enzyme catalytic subunit 3C)
- ARAP3 (ArfGAP with RhoGAP domain, ankyrin repeat and PH domain 3)
- ARID5B (AT-rich interaction domain 5B)
- ASPSCR1 (ASPSCR1 tether for SLC2A4, UBX domain containing)
- BBOF1 (basal body orientation factor 1)
- BRAF (B-Raf proto-oncogene, serine/threonine kinase)
- C21orf91 (chromosome 21 open reading frame 91)
- CABIN1 (calcineurin binding protein 1)
- CAMKMT (calmodulin-lysine N-methyltransferase)
- CCDC9 (coiled-coil domain containing 9)
- CDKL3 (cyclin dependent kinase like 3)
- CLIP2 (CAP-Gly domain containing linker protein 2)
- COL9A2 (collagen type IX alpha 2 chain)
- CPPED1 (calcineurin like phosphoesterase domain containing 1)
- CRY2 (cryptochrome circadian regulator 2)
- DHRS3 (dehydrogenase/reductase 3)
- DNAJA4 (DnaJ heat shock protein family (Hsp40) member A4)
- DOCK4 (dedicator of cytokinesis 4)
- DRC9 (dynein regulatory complex subunit 9)
- EEIG1 (estrogen-induced osteoclastogenesis regulator 1)
- EFNA3 (ephrin A3)
- EMID1 (EMI domain containing 1)
- ERCC4 (ERCC excision repair 4, endonuclease catalytic subunit)
- FBXL6 (F-box and leucine rich repeat protein 6)
- FGF23 (fibroblast growth factor 23)
- FMNL1 (formin like 1)
- GBF1 (golgi brefeldin A resistant guanine nucleotide exchange factor 1)
- GIPC1 (GIPC PDZ domain containing family member 1)
- GJA8 (gap junction protein alpha 8)
- GNB1L (G protein subunit beta 1 like)
- GPNMB (glycoprotein nmb)
- H2AC13 (H2A clustered histone 13)
- H2AC14 (H2A clustered histone 14)
- HERC3 (HECT and RLD domain containing E3 ubiquitin protein ligase 3)
- HOPX (HOP homeobox)
- IL1R2 (interleukin 1 receptor type 2)
- IL2 (interleukin 2)
- IL4R (interleukin 4 receptor)
- INF2 (inverted formin 2)
- IZUMO4 (IZUMO family member 4)
- KCNMB1 (potassium calcium-activated channel subfamily M regulatory beta subunit 1)
- KLHL36 (kelch like family member 36)
- LIMD2 (LIM domain containing 2)
- LIN7B (lin-7 cell polarity scaffold B)
- LINS1 (lines homolog 1)
- LTBP3 (latent transforming growth factor beta binding protein 3)
- LYPLA2P1 (LYPLA2 pseudogene 1)
- LZTS3 (leucine zipper tumor suppressor family member 3)
- MAPK10 (mitogen-activated protein kinase 10)
- MRNIP (MRN complex interacting protein)
- MYBPH (myosin binding protein H)
- NDE1 (nudE neurodevelopment protein 1)
- NECTIN2 (nectin cell adhesion molecule 2)
- NEUROD4 (neuronal differentiation 4)
- OPLAH (5-oxoprolinase, ATP-hydrolysing)
- OVGP1 (oviductal glycoprotein 1)
- P2RY11 (purinergic receptor P2Y11)
- PADI1 (peptidyl arginine deiminase 1)
- PDZD7 (PDZ domain containing 7)
- PITPNM1 (phosphatidylinositol transfer protein membrane associated 1)
- PLA2G7 (phospholipase A2 group VII)
- PNOC (prepronociceptin)
- POLH (DNA polymerase eta)
- PRICKLE3 (prickle planar cell polarity protein 3)
- QPCTL (glutaminyl-peptide cyclotransferase like)
- RAB17 (RAB17, member RAS oncogene family)
- RAP1GAP2 (RAP1 GTPase activating protein 2)
- RCAN3 (regulator of calcineurin 3)
- REC8 (REC8 meiotic cohesin complex component)
- RHBDF2 (rhomboid 5 homolog 2)
- RLF (RLF zinc finger)
- SCAMP4 (secretory carrier membrane protein 4)
- SLC3A1 (solute carrier family 3 member 1)
- SPACA9 (sperm acrosome associated 9)
- STAG3L4 (STAG3 cohesin complex component like 4 (pseudogene))
- STAT5A (signal transducer and activator of transcription 5A)
- STBD1 (starch binding domain 1)
- TAB1 (TGF-beta activated kinase 1 (MAP3K7) binding protein 1)
- TBX19 (T-box transcription factor 19)
- TIMP2 (TIMP metallopeptidase inhibitor 2)
- TINF2 (TERF1 interacting nuclear factor 2)
- TK1 (thymidine kinase 1)
- TMEM53 (transmembrane protein 53)
- TMUB2 (transmembrane and ubiquitin like domain containing 2)
- TNFRSF12A (TNF receptor superfamily member 12A)
- TRPV1 (transient receptor potential cation channel subfamily V member 1)
- TSPAN2 (tetraspanin 2)
- UBXN6 (UBX domain protein 6)
- USP20 (ubiquitin specific peptidase 20)
- VASH1 (vasohibin 1)
- WDR62 (WD repeat domain 62)
- XYLT2 (xylosyltransferase 2)
- ZNF137P (zinc finger protein 137, pseudogene)
- ZNF324 (zinc finger protein 324)
- ZNF76 (zinc finger protein 76)

Set: niridazole-2440
